Organism: Homo sapiens
Source: Enrichr library LINCS L1000 Chem Pert
Set type: genes differentially expressed after treatment with a drug or compound
Resource: https://clue.io/

Up-regulated or higher (26):
AGRN, TMEM8B, AMDHD2, GAB2, C2orf68, CD81, ADSL, LGR5, DCAF11, LDHC, PROS1, CALU, BNC2, KANSL1L, AMACR, ADCY9, ERGIC3, PPP2R5D, CACTIN, ADH5, USP14, CLCN7, BHLHE40, LRP3, GCAT,
NUBP2

Down-regulated or lower (17):
BNIP3 ATP9A YME1L1 TSKU GUCY1A2 IMPG1 ADGRB1 C6orf62 ENDOU PIGC TADA3 ALDOA ALDH9A1 CLEC1B COX7A2 CAPG ASPN

Set: CPD003 MCF7 24H-lansoprazole-10.0
